Set: CPC017 NPC 24H-mibefradil dihydrochloride-10.0
Species: Homo sapiens
Database: Enrichr library LINCS L1000 Chem Pert
Set type: genes differentially expressed after treatment with a drug or compound
Resource: https://clue.io/

Up-regulated or higher (61):
ADH5 ADRA2A ADRA2B AHCYL2 APOBEC3A ASMT ATP2A3 CLCNKB COL19A1 CRTAP CTF1 CYP1A2 CYP2R1 DTNA FERMT2 GNAT1 HAVCR1 HIP1R HUS1 IGKC IL15 INHBE ITGA2B ITGBL1 ITPK1
KCNJ12 KIF22 KRT16 KRT84 LAMP2 MAP2K2 MEIS3P1 MT1G MTMR7 NBR1 NCR3 NEMP1 NOX4 NR0B1 NR0B2 NRP1 NRXN2 OR1D2 PAH PATJ PDE4DIP PPFIBP2 PPIA PPP1CC PPP2R5B
PTH TBC1D1 TCP10L TDRD3 TFCP2 TNPO2 UBAP2L WSB1 XK YRDC ZNF10

Down-regulated or lower (144):
- NR2F6 (nuclear receptor subfamily 2 group F member 6)
- DPYS (dihydropyrimidinase)
- SBSPON (somatomedin B and thrombospondin type 1 domain containing)
- CYP1A1 (cytochrome P450 family 1 subfamily A member 1)
- CA12 (carbonic anhydrase 12)
- ADAM23 (ADAM metallopeptidase domain 23)
- C1QL1 (complement C1q like 1)
- KIFBP (kinesin family binding protein)
- DYNC2LI1 (dynein cytoplasmic 2 light intermediate chain 1)
- BRCA2 (BRCA2 DNA repair associated)
- AMACR (alpha-methylacyl-CoA racemase)
- TOP2A (DNA topoisomerase II alpha)
- C1QBP (complement C1q binding protein)
- CDK2 (cyclin dependent kinase 2)
- DHRS2 (dehydrogenase/reductase 2)
- HTR3B (5-hydroxytryptamine receptor 3B)
- FBXW7 (F-box and WD repeat domain containing 7)
- CLTCL1 (clathrin heavy chain like 1)
- CD47 (CD47 molecule)
- CHKA (choline kinase alpha)
- H2BC12 (H2B clustered histone 12)
- GAPDH (glyceraldehyde-3-phosphate dehydrogenase)
- ASIC1 (acid sensing ion channel subunit 1)
- CSE1L (chromosome segregation 1 like)
- STAT5B (signal transducer and activator of transcription 5B)
- DNAJB1 (DnaJ heat shock protein family (Hsp40) member B1)
- DOCK5 (dedicator of cytokinesis 5)
- HNF4A (hepatocyte nuclear factor 4 alpha)
- ABCE1 (ATP binding cassette subfamily E member 1)
- RSRP1 (arginine and serine rich protein 1)
- CACFD1 (calcium channel flower domain containing 1)
- ARHGAP25 (Rho GTPase activating protein 25)
- ARHGAP28 (Rho GTPase activating protein 28)
- DLGAP1 (DLG associated protein 1)
- CNPY2 (canopy FGF signaling regulator 2)
- CPLANE1 (ciliogenesis and planar polarity effector complex subunit 1)
- HNRNPU (heterogeneous nuclear ribonucleoprotein U)
- CD27 (CD27 molecule)
- FGA (fibrinogen alpha chain)
- ADGRE3 (adhesion G protein-coupled receptor E3)
- DDR1 (discoidin domain receptor tyrosine kinase 1)
- GNB5 (G protein subunit beta 5)
- FAM149B1 (family with sequence similarity 149 member B1)
- ASH1L (ASH1 like histone lysine methyltransferase)
- CALML5 (calmodulin like 5)
- TIMM17B (translocase of inner mitochondrial membrane 17B)
- GUK1 (guanylate kinase 1)
- GZMB (granzyme B)
- BAD (BCL2 associated agonist of cell death)
- CORO1A (coronin 1A)
- BLCAP (BLCAP apoptosis inducing factor)
- CD7 (CD7 molecule)
- ARPP19 (cAMP regulated phosphoprotein 19)
- CNTNAP1 (contactin associated protein 1)
- APOL5 (apolipoprotein L5)
- DFFB (DNA fragmentation factor subunit beta)
- ATP6V0A2 (ATPase H+ transporting V0 subunit a2)
- APOC4 (apolipoprotein C4)
- DBT (dihydrolipoamide branched chain transacylase E2)
- CCDC81 (coiled-coil domain containing 81)
- CASP7 (caspase 7)
- CALM3 (calmodulin 3)
- ATP6V1D (ATPase H+ transporting V1 subunit D)
- CASP3 (caspase 3)
- CLNS1A (chloride nucleotide-sensitive channel 1A)
- QTMAN (queuosine-tRNA mannosyltransferase)
- ILRUN (inflammation and lipid regulator with UBA-like and NBR1-like domains)
- TMA16 (translation machinery associated 16 homolog)
- EPS8 (EGFR pathway substrate 8, signaling adaptor)
- ACACB (acetyl-CoA carboxylase beta)
- EML3 (EMAP like 3)
- DUS1L (dihydrouridine synthase 1 like)
- CDKN2A (cyclin dependent kinase inhibitor 2A)
- ZNF79 (zinc finger protein 79)
- ADCY2 (adenylate cyclase 2)
- SEC22B (SEC22 homolog B, vesicle trafficking protein)
- SLC35F6 (solute carrier family 35 member F6)
- ESRRA (estrogen related receptor alpha)
- EPX (eosinophil peroxidase)
- IDH2 (isocitrate dehydrogenase (NADP(+)) 2)
- DVL3 (dishevelled segment polarity protein 3)
- RAB27A (RAB27A, member RAS oncogene family)
- SHB (SH2 domain containing adaptor protein B)
- CBLB (Cbl proto-oncogene B)
- ASIC3 (acid sensing ion channel subunit 3)
- CIAO3 (cytosolic iron-sulfur assembly component 3)
- CNNM1 (cyclin and CBS domain divalent metal cation transport mediator 1)
- CRYGA (crystallin gamma A)
- ASGR2 (asialoglycoprotein receptor 2)
- GNAQ (G protein subunit alpha q)
- ERMP1 (endoplasmic reticulum metallopeptidase 1)
- COASY (Coenzyme A synthase)
- FAXDC2 (fatty acid hydroxylase domain containing 2)
- CALR (calreticulin)
- NGRN (neugrin, neurite outgrowth associated)
- TRAPPC13 (trafficking protein particle complex subunit 13)
- HDAC6 (histone deacetylase 6)
- GGA1 (golgi associated, gamma adaptin ear containing, ARF binding protein 1)
- DTNB (dystrobrevin beta)
- CEACAM5 (CEA cell adhesion molecule 5)
- CA4 (carbonic anhydrase 4)
- LINC00574 (long independently transcribed non-coding RNA 574)
- FIRRM (FIGNL1 interacting regulator of recombination and mitosis)
- ACSF2 (acyl-CoA synthetase family member 2)
- GTF2H5 (general transcription factor IIH subunit 5)
- DNAJB6 (DnaJ heat shock protein family (Hsp40) member B6)
- CADM4 (cell adhesion molecule 4)
- UBE3B (ubiquitin protein ligase E3B)
- LINC00588 (long independently transcribed non-coding RNA 588)
- DPT (dermatopontin)
- PSMD2 (proteasome 26S subunit ubiquitin receptor, non-ATPase 2)
- HEPH (hephaestin)
- ZNF862 (zinc finger protein 862)
- CPNE1 (copine 1)
- SLC25A16 (solute carrier family 25 member 16)
- BCAT2 (branched chain amino acid transaminase 2)
- PMP22 (peripheral myelin protein 22)
- CALM1 (calmodulin 1)
- NPBWR2 (neuropeptides B and W receptor 2)
- APRT (adenine phosphoribosyltransferase)
- PNLIPRP2 (pancreatic lipase related protein 2 (gene/pseudogene))
- CENPN (centromere protein N)
- CEBPE (CCAAT enhancer binding protein epsilon)
- LINC00652 (long independently transcribed non-coding RNA 652)
- FOLH1 (folate hydrolase 1)
- BMP1 (bone morphogenetic protein 1)
- CABP1 (calcium binding protein 1)
- RUVBL1 (RuvB like AAA ATPase 1)
- SCAND1 (SCAN domain containing 1)
- ASPH (aspartate beta-hydroxylase)
- ABCF3 (ATP binding cassette subfamily F member 3)
- DLG3 (discs large MAGUK scaffold protein 3)
- COL11A2 (collagen type XI alpha 2 chain)
- NTRK2 (neurotrophic receptor tyrosine kinase 2)
- EXOC7 (exocyst complex component 7)
- CSPG5 (chondroitin sulfate proteoglycan 5)
- RTL10 (retrotransposon Gag like 10)
- APPBP2 (amyloid beta precursor protein binding protein 2)
- DNAJC9 (DnaJ heat shock protein family (Hsp40) member C9)
- HFE (homeostatic iron regulator)
- PIK3R4 (phosphoinositide-3-kinase regulatory subunit 4)
- DCTN1 (dynactin subunit 1)
- C1GALT1 (core 1 synthase, glycoprotein-N-acetylgalactosamine 3-beta-galactosyltransferase 1)
- SRC (SRC proto-oncogene, non-receptor tyrosine kinase)
